prochlorperazine-1286
Homo sapiens, Enrichr library Old CMAP

Set type: genes differentially expressed after treatment with a drug or compound
Resource: http://www.broadinstitute.org/cmap/

Up-regulated or higher (100):
ABHD17B AP1S1 ARIH2 ARL1 ARPC4 ASB1 ASPSCR1 ATP13A3 B4GALT4 BRD3OS BRIP1 BRWD1 C6orf62 CALU CAPRIN1 CASP2 CASP6 CASP8 CBL CCSER2 CDV3 COQ7 DBT DNAJB4 ELP5
EMSY FCAR FCF1 FH FLI1 FLNB FST GFPT1 GFUS GK GNA13 GRSF1 GTF2I HCFC1R1 HIPK3 HNRNPH1 HSPA4 IL6ST ING1 LMAN1 MAN1A1 MED28 MFN2 MINDY2 MLLT3
MTRR NEAT1 NEK3 NFKBIL1 NFYA NIPBL NRP1 NXT2 PCSK6 PDE3B PEX1 PHC1 PIP5K1A PPP3R1 PRKAR1A PRKCI PSEN1 PTAFR QKI RAB11A RAB23 RAB6A RNF146 RNF6 RNGTT
RPS2 SCAMP1 SCD SENP6 SH3BP2 SIN3B SLC38A6 SOAT1 SOCS6 SOS2 SPAST SRSF8 STOM SUGP1 TFIP11 TLE4 TLK1 TMED2 TMEM259 TOMM22 TRAIP TRAM1 VEGFA WDR33 ZNF286A

Down-regulated or lower (100):
ACVR2B, ADGRE2, ANAPC2, ASGR2, ATP6V0E2, C1orf159, C5AR1, CABIN1, CBFA2T3, CD3D, CDKN1A, CEP170B, CFP, CIDEB, CPTP, CSF1R, CTDP1, DDX31, DEAF1, DENND1C, DOK2, DUSP2, DUSP8, DZANK1, EEF1A2,
FAM174C, FAM222B, FBXW12, FHIP2B, FURIN, GALNT6, GAMT, GGTLC1, GPRC5C, GSTZ1, GTF3C5, HCFC2, HP, HSPBP1, IRF9, ITGAX, ITGB7, KLF13, KPTN, LOC171220, MACROD1, MAP4K2, MIR22HG, MLYCD, MRNIP,
MRPL28, MRPS34, MXD3, NHERF1, NPDC1, NR1H2, PELP1, PIAS3, PIP5K1C, PLCB3, PNOC, POMT1, PPDPF, PRSS53, RAB17, RAD54L2, RCC1L, RHBDF2, RHOF, RNASEL, RNF122, RNF31, SASH3, SH3GL1, SIL1,
SLC10A3, SLC25A10, SPATS2, TFAP4, TGFBRAP1, THEM6, TPRA1, TRAF6, TRAPPC14, TSPOAP1, UBE2NL, UBQLN4, UNC93B1, USB1, XAB2, XPNPEP3, ZC3H3, ZMYM3, ZNF232, ZNF282, ZNF350, ZNF37BP, ZNF580, ZNF669, ZNF767P
